# Hexylresorcinol_NCI-H661

Organism: Homo sapiens
Source: Harmonizome dataset Tahoe Therapeutics Tahoe 100M Perturbation Atlas
Set type: drug perturbation
Association: gene-drug perturbation associations by differential expression of gene following drug perturbation
Measurement: gene expression by RNA-seq

Hexylresorcinol perturbation in NCI-H661 cell line (Tahoe Therapeutics)

Increased expression (100):
CDH6, COL11A1, CDH10, CADM2, AHNAK, ADGRV1, MKI67, PARD3B, PCLO, FOXP2, PCDH7, TENM3, SLIT2, PGK1, UACA, GBE1, RAD51B, GSE1, PCDH9, RALGAPA1, BCAS3, IGF2, ARHGAP15, RREB1, H1-0,
AKT3, COL5A2, CTNNA3, TJP1, TENM2, AGAP1, SHROOM3, ZMYM2, TTC28, ASPM, ZC3H12B, BNIP3, TBL1X, CSMD3, HCN1, METAP2, SVIL, SOS1, WWOX, TTC17, DDAH1, TET1, CDH4, TIAM2, MAML2,
JMJD1C, MACROD2, CREBBP, BPTF, GPHN, LDHA, FNDC3B, METTL15, TEX11, ITGAV, ERBB4, EXOC4, KDM2A, SPIRE1, GPC4, RIMS2, NCAM2, MGA, ADCY9, ZNF608, NFE2L2, ATXN2, NUBPL, ABI1, RBM20,
CCNG2, KIAA1328, BLTP1, P4HA1, RNF213, AFAP1, NDUFV2, PEG10, ATM, WDR70, MBD5, PCDH18, HYOU1, BAZ2A, BIRC6, EXOC2, PLCXD1, WNK1, RASAL2, PTH2R, TTC3, CKAP2, SMG6, SCAPER, USH2A

Decreased expression (100):
- HSPA5 (heat shock protein family A (Hsp70) member 5)
- HSP90B1 (heat shock protein 90 beta family member 1)
- PTMA (prothymosin alpha)
- HSP90AB1 (heat shock protein 90 alpha family class B member 1)
- HSP90AA1 (heat shock protein 90 alpha family class A member 1)
- ANKRD33B (ankyrin repeat domain 33B)
- HSPD1 (heat shock protein family D (Hsp60) member 1)
- HDAC9 (histone deacetylase 9)
- CALR (calreticulin)
- RPS8 (ribosomal protein S8)
- ACTG1 (actin gamma 1)
- VIM (vimentin)
- HNRNPA2B1 (heterogeneous nuclear ribonucleoprotein A2/B1)
- PPP1R12A (protein phosphatase 1 regulatory subunit 12A)
- ITGB1 (integrin subunit beta 1)
- SFRP4 (secreted frizzled related protein 4)
- NPM1 (nucleophosmin 1)
- SAMD4A (sterile alpha motif domain containing 4A)
- CCN2 (cellular communication network factor 2)
- PABPC1 (poly(A) binding protein cytoplasmic 1)
- TPT1 (tumor protein, translationally-controlled 1)
- HNRNPU (heterogeneous nuclear ribonucleoprotein U)
- BAZ1A (bromodomain adjacent to zinc finger domain 1A)
- EMP1 (epithelial membrane protein 1)
- SNX6 (sorting nexin 6)
- RPS12 (ribosomal protein S12)
- ANXA2 (annexin A2)
- TSC22D2 (TSC22 domain family member 2)
- PHIP (PHIP subunit of CUL4-Ring ligase complex)
- RFPL4B (ret finger protein like 4B)
- HMGB2 (high mobility group box 2)
- NRG1 (neuregulin 1)
- TRA2A (transformer 2 alpha homolog)
- KDM3A (lysine demethylase 3A)
- HNRNPH1 (heterogeneous nuclear ribonucleoprotein H1)
- ROBO1 (roundabout guidance receptor 1)
- UPP1 (uridine phosphorylase 1)
- YWHAB (tyrosine 3-monooxygenase/tryptophan 5-monooxygenase activation protein beta)
- FNDC3A (fibronectin type III domain containing 3A)
- SPAG9 (sperm associated antigen 9)
- HNRNPR (heterogeneous nuclear ribonucleoprotein R)
- PRKDC (protein kinase, DNA-activated, catalytic subunit)
- SF3B2 (splicing factor 3b subunit 2)
- CAVIN1 (caveolae associated protein 1)
- RAD21 (RAD21 cohesin complex component)
- RBM39 (RNA binding motif protein 39)
- TMSB4X (thymosin beta 4 X-linked)
- GNAS (GNAS complex locus)
- HDAC2 (histone deacetylase 2)
- AKAP12 (A-kinase anchoring protein 12)
- PDCD5 (programmed cell death 5)
- TPR (translocated promoter region, nuclear basket protein)
- CALM2 (calmodulin 2)
- HNRNPK (heterogeneous nuclear ribonucleoprotein K)
- RAPGEF2 (Rap guanine nucleotide exchange factor 2)
- TAX1BP1 (Tax1 binding protein 1)
- STRN3 (striatin 3)
- PRPF40A (pre-mRNA processing factor 40A)
- TBL1XR1 (TBL1X/Y related 1)
- NR2F1 (nuclear receptor subfamily 2 group F member 1)
- RAB1A (RAB1A, member RAS oncogene family)
- RAI1 (retinoic acid induced 1)
- RPS16 (ribosomal protein S16)
- MRPS30 (mitochondrial ribosomal protein S30)
- QKI (QKI, KH domain containing RNA binding)
- LRRN3 (leucine rich repeat neuronal 3)
- SCN9A (sodium voltage-gated channel alpha subunit 9)
- RPL37A (ribosomal protein L37a)
- FBXO11 (F-box protein 11)
- NOP58 (NOP58 ribonucleoprotein)
- RPS3 (ribosomal protein S3)
- TFRC (transferrin receptor)
- CAMTA1 (calmodulin binding transcription activator 1)
- LOC102724023 (glutamine amidotransferase class 1 domain containing 3B)
- B2M (beta-2-microglobulin)
- ISG15 (ISG15 ubiquitin like modifier)
- URI1 (URI1 prefoldin like chaperone)
- DSTN (destrin, actin depolymerizing factor)
- PJA2 (praja ring finger ubiquitin ligase 2)
- RPS2 (ribosomal protein S2)
- IMMP2L (inner mitochondrial membrane peptidase subunit 2)
- RPS13 (ribosomal protein S13)
- LYPLA1 (lysophospholipase 1)
- DDX5 (DEAD-box helicase 5)
- KPNB1 (karyopherin subunit beta 1)
- PTK2 (protein tyrosine kinase 2)
- SLC2A3 (solute carrier family 2 member 3)
- THBS1 (thrombospondin 1)
- PAICS (phosphoribosylaminoimidazole carboxylase and phosphoribosylaminoimidazolesuccinocarboxamide synthase)
- PALLD (palladin, cytoskeletal associated protein)
- POTEF (POTE ankyrin domain family member F)
- ENAH (ENAH actin regulator)
- PTP4A2 (protein tyrosine phosphatase 4A2)
- HNRNPM (heterogeneous nuclear ribonucleoprotein M)
- COL3A1 (collagen type III alpha 1 chain)
- SRP72 (signal recognition particle 72)
- RPS27A (ribosomal protein S27a)
- SEC63 (SEC63 protein translocation regulator)
- RPL38 (ribosomal protein L38)
- H1-4 (H1.4 linker histone, cluster member)
